Organism: Homo sapiens
Source: Enrichr library Sciplex Drug Perturbation Signatures 2025
Set type: genes differentially expressed after treatment with a drug or compound
Resource: https://jaspar.elixir.no/

Up-regulated or higher (499):
ABCC3 ABCC5 ACKR3 ACSF2 ACTG1 ACTN4 ADAM10 ADAMTS9 ADCY8 AFAP1 AFF1 AFTPH AGAP1 AHNAK ANK3 ANKRD50 ANXA11 ANXA9 AP1G1 AP2A2 AP3B1 AP3D1 ARHGAP18 ARHGEF10L ARHGEF12
ARHGEF2 ARL5B ARPP19 ATAD5 ATF7IP2 ATP5F1A ATP6AP1 ATP6V0E1 ATP8A2 ATXN1 B3GALNT1 B3GALNT2 BABAM2 BAG1 BAG3 BBS4 BCAS1 BCAS3 BCAS4 BCL2 BICRAL BMERB1 BPNT1 BUD23 CACNB2
CALM2 CARHSP1 CASD1 CAV1 CBR4 CBX1 CBX4 CBX6 CCAR1 CCDC125 CCDC170 CCNL1 CD24 CD2AP CDC37 CDH18 CDKAL1 CENPE CENPK CEP95 CHD8 CHD9 CHEK2 CLDN3 CLDN4
CLK3 CLU CMYA5 CNPY3 COA1 COASY COX6C CPEB3 CPPED1 CPT1A CRABP2 CREB3L2 CSNK1A1 CSRP1 CTCF CTNNA1 CTSB CTSD CTSH CUX1 CYRIB DAPK3 DBF4B DCAKD DCDC2
DDX17 DDX3X DHX40 DIAPH2 DLC1 DLG5 DMAC2L DNAJB14 DNAJC16 DNAJC22 DOCK6 DSCAM DTNBP1 DUSP16 DYNLRB1 ECHDC2 EEF1A2 EFEMP1 EHD1 EHMT1 EIF3A EIF3G EIF4B ELAPOR1 ELAPOR2
ELF3 ELP2 ENO1 ENPP1 EPB41L2 EPPK1 EPS8L2 ERBB4 ERGIC1 ERH ESCO1 ESRP1 EVL EZR FASN FCHSD2 FDPS FGF12 FGF13 FHIT FIGN FLNA FLNB FOSL2 FOXM1
FOXO1 FZR1 GAB2 GABPA GABPB1 GALNT15 GANAB GATAD1 GATAD2B GFOD2 GLCCI1 GLMP GMPR2 GNB5 GNGT1 GPRC5A GRAMD1A GREB1L GRHL2 GRIK5 GSE1 GTF2IRD1 GULP1 HHAT HIF1A
HIVEP3 HLA-E HNRNPC HOMER2 HOOK2 HSDL1 HSH2D HSPB1 IDH3G IER3 IER5L IGF1R IGF2R IGFBP5 ILF3 INTS9 IPO8 IQCN ITGB5 JKAMP JRK JTB JUP KARS1 KHDC4
KIAA0513 KMT2E KPNA6 KRCC1 KRT18 KRT19 KRT8 KRT80 KRT81 LAPTM4B LARGE1 LARP4 LASP1 LCOR LDHD LDLRAD4 LGALS3BP LMO7 LPCAT1 LPP LRP6 LRRC23 LSM10 LSM14A MACF1
MACROH2A1 MAP3K14 MAP4 MAPK10 MBNL2 MBTPS2 MDGA2 MDK MECOM MED28 METTL16 METTL25 MGP MGST1 MIDEAS MINDY3 MINK1 MKNK1 MLPH MMP12 MPP2 MPP7 MRPL40 MRTFA MSH2
MTHFR MTMR6 MUC1 MUC5B MVB12B MVD MYADM MYBBP1A MYH9 MYO1B MYO1E NALF1 NAV1 NCAM2 NCAPD3 NCOA3 NECAB1 NEDD4L NELL2 NFE2L1 NOC3L NOCT NOVA1 NPAT NPEPPS
NQO1 NSMCE4A NSRP1 NT5C2 NTMT1 NUDT5 NUFIP2 NUSAP1 OAT OBSL1 OLA1 OS9 PAAF1 PAIP2 PAK4 PARD6B PARP14 PATJ PAWR PBX1 PDCD4 PEX13 PFKP PGPEP1 PI4KB
PIGU PIP5K1A PLCB1 PLCB4 PLCH1 PLEKHA6 PLOD2 PLS1 PLXNA4 PNISR POGZ POLG2 POLH POLR2A POTEF PPCDC PPIG PPL PPP1R12A PRELID2 PRKAA1 PRKCH PRKG1 PRMT1 PRUNE1
PSMD1 PSMD8 PTMA PTP4A2 PTPN13 PUF60 PUM1 PXMP2 QPRT QSOX2 RAB31 RAB7A RABEP1 RAD51C RAP1GAP2 RARA RASSF8 RBBP7 RBBP8 RCOR3 RDX RELA RMND5B RNASE12 RNF10
RNF115 RNFT2 ROBO1 RPL10A RPL29 RPL30 RPL37A RPL7L1 RPLP0 RPS3 RPS6KB1 RSAD1 RTN4RL1 RUFY1 RUNX1 S100A14 SAMD12 SAMD4A SARAF SBF2 SCD SEC63 SEMA3B SERINC1 SERINC5
SERPINA3 SETD1B SETD2 SFXN1 SGCG SH2D3A SHANK2 SHISA5 SHROOM3 SLC11A2 SLC16A14 SLC25A12 SLC4A10 SLC4A8 SLC7A2 SLC7A6 SLC9D1 SMAD3 SNX5 SREBF1 SRPK2 SRRT STARD13 STAT6 STC2
STOX2 STRN3 SULT2B1 SVIL SYCP2 SYNJ2BP SYTL4 SZRD1 TACSTD2 TADA2A TANC1 TASOR TBC1D31 TBL1X TBL1XR1 TCAF1 TDRD1 TESMIN TET2 TLE5 TM9SF3 TM9SF4 TMC4 TMCO4 TMED3
TMEM135 TMEM64 TMEM87A TMPRSS4 TNK2 TNPO1 TNPO3 TNRC6B TNS3 TOB1 TOM1L1 TOM1L2 TOR1AIP2 TPCN1 TRA2A TRAF6 TRIR TRNAU1AP TRPC4AP TSLIG1 TSPAN15 TTC1 TUBA1C TUFT1 TXNIP
TXNRD1 U2AF1 UBAC2 UBE2D2 UBE2H UBL4A UBP1 UBR5 UQCRC1 USP33 USP48 VAV3 VEZT VMP1 VPS13D VPS45 VSIG10 WDR12 WEE1 WSB1 WWP1 XBP1 YIPF4 YIPF5 ZBTB4
ZBTB7A ZC3HAV1 ZCCHC14 ZFHX3 ZFP14 ZFP36L1 ZFP36L2 ZFP90 ZKSCAN1 ZMYND8 ZNF195 ZNF217 ZNF385B ZNF407 ZNF444 ZNF516 ZNF519 ZNF609 ZNF710 ZNF76 ZNF782 ZNF83 ZNFX1 ZNRF1

Down-regulated or lower (499):
MAPKAP1, RPS5, TAOK3, MYBL1, FBXL17, FAF1, NSD3, PA2G4, ARTN, PSMD6, PRKDC, VAV2, TMBIM6, BTBD7, TOP1, MKI67, PPIF, KIF13A, PPIB, AKAP9, TRIM33, DDX5, PCLO, GPATCH2, UBC,
XPR1, DCAF10, CADPS2, MEF2A, ZZEF1, DNAH14, AGR2, HCFC1, ASTN2, LMNA, UBE2Z, AK1, NUBP2, RPL32, TPR, RPS29, PSMD12, PPM1D, AUTS2, WASF2, RANBP17, LGALS12, STK24, PPM1E, HDGFL3,
SUGP2, CAPRIN1, PDZRN3, IFI6, SMC1A, FANCI, CEP350, LRP10, CENPP, SLC2A1, YAP1, SMARCC1, RNF24, NPDC1, CA12, BRI3BP, MED13L, VIRMA, TTC3, MDM2, SQLE, RPS6, BRCA1, CALM1, APPBP2,
FAM133B, SEC62, DAAM1, PRKCI, NIPBL, QKI, GNA11, PRKAR2A, NBEAL1, COP1, BLTP2, NUCKS1, HNRNPF, PRKAR1A, TUBB4B, EXOC6B, SAP130, UVRAG, EXT1, PREX1, TFF1, BMPR2, DIP2B, PCED1B, ATP5F1E,
ARL15, TAF4, SDK1, SCFD1, DPP8, CENPB, PBX3, IFI27, FKBP4, LURAP1L, MARK3, CALCR, COPE, STRBP, DSPP, RAD9A, RFWD3, MAP4K3, SETD3, ADCY1, RNGTT, DNAAF9, ACIN1, ANLN, MARK2,
SREBF2, P4HB, TAOK1, HNRNPLL, PPP4R3B, MAU2, SSR4, TMEM245, RAB14, TRIP12, AOPEP, PRICKLE2, SMYD3, KTN1, MTDH, NRCAM, ITPRID2, PRR11, CDK19, TBCD, DMXL1, BICDL1, SETX, MREG, PPDPF,
MED12, ASXL2, FAM13B, ASAP2, HS6ST3, SAPCD2, PCNX4, MYH10, DIP2C, THOC2, TNKS2, GALNT11, NDUFAF6, NCKAP5, FAM91A1, KLHDC10, HMGB1, MAP7, CHD6, CTNND2, AKAP13, PIK3R1, RNASE1, ADCY9, CTBP2,
KDM3B, TMED8, CHD7, SPSB1, ZC3H4, HNRNPU, SERP1, TPM4, PLXDC2, FBXW4, B4GALT1, ATP2A2, RHOBTB3, TRAM2, PKM, PRKRIP1, TMTC2, COX8A, FAM168B, HUWE1, PHTF2, SFPQ, GOLGA2, FBXO34, SERPINA2,
RAD21, RPS14, CCND1, CSNK1G1, BRIP1, SPATS2L, MAPK1IP1L, LRP1B, TP53, VWA8, CLTC, SOS1, SLC39A6, RPS12, USP34, PMEPA1, ADNP, SRSF4, RPL12, MZT2A, PCNX1, STT3B, PDIA4, FXYD3, PTBP3,
VAPB, S100A10, SPTAN1, SEMA3C, ENOSF1, SLC25A25, PTPRK, RPS2, ADIPOR2, TAF7, MBNL1, FBXO11, DENND1A, HEATR6, GNAQ, GINM1, MAP3K2, GMDS, SUCO, PRKD2, GALNT6, ACSL3, ZBTB35, TRIQK, TMEM150C,
VTI1A, ANKS1B, NCOA2, KIAA1671, EIF5AL1, SEC11A, SDC4, SPTSSB, NT5C3A, ST3GAL1, CCNI, GATAD2A, PARD3B, ZCCHC7, HDLBP, DST, GAPDH, FBXW7, OSBPL8, ARSD, MPHOSPH8, ACTR2, HS3ST3A1, COXFA4, FNDC3B,
HERC1, BCL2L1, PTPN4, ITFG1, WWOX, GON4L, MCM4, ITGB1, HACD3, YY1, SENP6, STAG2, YWHAB, COG5, PRKCA, CNNM2, TNRC6C, KDM5A, SGPP1, SNX14, COBLL1, UBR3, TAC4, NOL10, USP32,
CSDE1, TUBA1B, THSD4, MGAT5, SRRM2, ZXDC, TLK1, ANKRD28, MYO9A, ZMYM2, TXN2, LYPD6, GLI3, MALRD1, RPL8, PTGES2, JMJD1C, NTN1, INTS2, HECTD1, ZC3H14, MSI2, SLC24A3, GLG1, INPP4B,
CYB561, CRYBG1, PTPRG, BRD4, PDIA6, SMC3, LRBA, LLGL2, CD81, OSBPL10, PCSK6, TMEM120B, HMGN1, PDXK, IPO7, H2AZ2, KMT2C, PPP4R3A, LCORL, DENND4C, RPS8, ATP9A, ASCC3, NSMCE2, SMURF1,
CASK, STAT1, MACROD2, NHERF1, ESYT1, UBE2G1, NOTCH2, RNF216, GPC1, TMEM178B, RAB6A, RERE, ALCAM, HSPH1, RPS11, CPNE3, SERF2, CAMKMT, UBTF, PFDN4, GOLGB1, RMND1, ANKRD26, SLC12A2, KNTC1,
ESYT2, SUPT16H, TEAD1, UBAP2, SULF2, PRKCSH, HIPK2, RBFOX2, RPL6, UBXN4, CLSTN2, FKBP5, DDX56, UBXN7, ASH1L, MED13, ACER3, PTPRA, TMSB10, GNAS, CBX3, ATP1B3, PLIN3, EIF2AK1, MBD5,
AGO2, TFF3, THOC7, HIPK1, UBR2, HNRNPA1, TPD52L1, JARID2, PABPC1, NCKAP1, ASAP1, BAZ1A, PITPNC1, SLC38A1, AFG2A, CCDC142, PICALM, DHX36, TRAPPC8, CST3, CLPTM1, SIDT1, H3-3B, PRRC2B, PARD3,
SPNS1, CCT7, FMN1, FOXJ3, AREG, ARHGAP21, APBB2, ZNF251, TRIM56, NHSL1, SYT12, ARID4A, SPIDR, BIRC6, UBB, VPS53, HLTF, NCAPG2, SNTB2, LARP1, KCNK1, HELZ, TBC1D5, GFRA1, EIF4G1,
CDK8, SESTD1, TPI1, PTK2, HSP90AA1, ATG7, SERINC3, CREBBP, LDLRAD3, SYTL2, BICD1, WDR70, EMSY, RAB1A, RPL35, HECW2, EIF2AK2, SEZ6L2, DLG1, BPTF, MBTPS1, BMP7, EPC2, CBFA2T2, PITRM1,
RPS17, RGS6, SLC1A5, ADAM17, TPT1, CPA6, SIPA1L1, EPRS1, NRP1, SRP72, ATP2B1, FRYL, ROCK1, VPS72, STARD10, TATDN1, SH3BP5, WDR33, TMOD3, LRIF1, PKN2, PAN3, TRAPPC9, SYNE2

Gene set: MCF7 MOCETINOSTAT 10NM 24H
